Organism: Homo sapiens
Source: Enrichr library LINCS L1000 Chem Pert
Set type: genes differentially expressed after treatment with a drug or compound
Resource: https://clue.io/

Up-regulated or higher (42):
- CYP2A7 (cytochrome P450 family 2 subfamily A member 7)
- ARID5B (AT-rich interaction domain 5B)
- ALDH3A2 (aldehyde dehydrogenase 3 family member A2)
- EFCAB11 (EF-hand calcium binding domain 11)
- PKLR (pyruvate kinase L/R)
- AMACR (alpha-methylacyl-CoA racemase)
- NOSIP (nitric oxide synthase interacting protein)
- CDC25B (cell division cycle 25B)
- CASP6 (caspase 6)
- XBP1 (X-box binding protein 1)
- ARHGAP33 (Rho GTPase activating protein 33)
- ATRX (ATRX chromatin remodeler)
- FOXF1 (forkhead box F1)
- EIF1AX (eukaryotic translation initiation factor 1A X-linked)
- NCK2 (NCK adaptor protein 2)
- GGCX (gamma-glutamyl carboxylase)
- ATF7IP (activating transcription factor 7 interacting protein)
- NAXD (NAD(P)HX dehydratase)
- BAIAP2 (BAR/IMD domain containing adaptor protein 2)
- ADH5 (alcohol dehydrogenase 5 (class III), chi polypeptide)
- DLG1 (discs large MAGUK scaffold protein 1)
- SYK (spleen associated tyrosine kinase)
- CTBP2 (C-terminal binding protein 2)
- STXBP1 (syntaxin binding protein 1)
- FMO2 (flavin containing dimethylaniline monoxygenase 2)
- CORO1A (coronin 1A)
- GPR161 (G protein-coupled receptor 161)
- FAT1 (FAT atypical cadherin 1)
- HBB (hemoglobin subunit beta)
- PROS1 (protein S)
- DPP3 (dipeptidyl peptidase 3)
- F11R (F11 receptor)
- GNG5 (G protein subunit gamma 5)
- CNKSR1 (connector enhancer of kinase suppressor of Ras 1)
- BHLHE40 (basic helix-loop-helix family member e40)
- HLF (HLF transcription factor, PAR bZIP family member)
- FERMT2 (FERM domain containing kindlin 2)
- ALG12 (ALG12 alpha-1,6-mannosyltransferase)
- AKR1C2 (aldo-keto reductase family 1 member C2)
- ARHGEF3 (Rho guanine nucleotide exchange factor 3)
- SPAG7 (sperm associated antigen 7)
- NIPSNAP1 (nipsnap homolog 1)

Down-regulated or lower (49):
- ABAT (4-aminobutyrate aminotransferase)
- ABCA1 (ATP binding cassette subfamily A member 1)
- ACTR5 (actin related protein 5)
- ADCY1 (adenylate cyclase 1)
- ADI1 (acireductone dioxygenase 1)
- ADM (adrenomedullin)
- AHCYL2 (adenosylhomocysteinase like 2)
- ANKRD2 (ankyrin repeat domain 2)
- APAF1 (apoptotic peptidase activating factor 1)
- ARMC8 (armadillo repeat containing 8)
- ARMC9 (armadillo repeat containing 9)
- AURKA (aurora kinase A)
- CCNC (cyclin C)
- CCND2 (cyclin D2)
- CD86 (CD86 molecule)
- CIAO3 (cytosolic iron-sulfur assembly component 3)
- CLDN9 (claudin 9)
- COA1 (cytochrome c oxidase assembly factor 1)
- COL4A6 (collagen type IV alpha 6 chain)
- COL5A1 (collagen type V alpha 1 chain)
- CRELD2 (CRELD disulfide isomerase 2)
- DBN1 (drebrin 1)
- DDB2 (damage specific DNA binding protein 2)
- DEGS1 (delta 4-desaturase, sphingolipid 1)
- DHRS2 (dehydrogenase/reductase 2)
- DUSP3 (dual specificity phosphatase 3)
- EI24 (EI24 autophagy associated transmembrane protein)
- FRAT2 (FRAT regulator of Wnt signaling pathway 2)
- FXYD3 (FXYD domain containing ion transport regulator 3)
- GFI1B (growth factor independent 1B transcriptional repressor)
- H2AC8 (H2A clustered histone 8)
- HNRNPC (heterogeneous nuclear ribonucleoprotein C)
- KIFBP (kinesin family binding protein)
- LAGE3 (L antigen family member 3)
- LSR (lipolysis stimulated lipoprotein receptor)
- MAPKAPK2 (MAPK activated protein kinase 2)
- ODR4 (odr-4 GPCR localization factor homolog)
- OXCT1 (3-oxoacid CoA-transferase 1)
- P4HA2 (prolyl 4-hydroxylase subunit alpha 2)
- PAK4 (p21 (RAC1) activated kinase 4)
- PKIG (cAMP-dependent protein kinase inhibitor gamma)
- PLSCR2 (phospholipid scramblase 2)
- PSME2 (proteasome activator subunit 2)
- PTPN21 (protein tyrosine phosphatase non-receptor type 21)
- RECK (reversion inducing cysteine rich protein with kazal motifs)
- RRP12 (ribosomal RNA processing 12 homolog)
- SATB1 (SATB homeobox 1)
- STAT5B (signal transducer and activator of transcription 5B)
- ZC2HC1C (zinc finger C2HC-type containing 1C)

Set: CPC011 VCAP 24H-itraconazole-10.0
